# BRD-K98676510_N-[4-(1,1,1,3,3,3-hexafluoro-2-hydroxypropan-2-yl)phenyl]-5-pyridin-2-ylthiophene-2-sulfonamide_A375_6.0_h_10.0_um

Organism: Homo sapiens
Source: Harmonizome dataset LINCS L1000 CMAP Signatures of Differentially Expressed Genes for Small Molecules
Set type: small molecule perturbation
Association: gene-small molecule associations by differential expression of gene following small molecule perturbation
Measurement: gene expression by L1000 assay

Increased expression (79):
PEG3, CCND3, MSRB1, CDKN1C, S100A8, CDKN1A, MPC2, GNAI2, ALOX5, RPS4Y1, MVP, TSPAN13, HBB, MT1F, ALDH1A2, G0S2, UCHL3, DNAJB1, TMEM45A, HSPB8, WDTC1, SGK1, CD55, CLU, PBXIP1,
PRSS2, SH3BP5, JPT1, LGMN, ASS1, ALDOB, ARL6IP5, PIM1, TUBA4A, VCL, P4HA2, PEG10, LIPA, IL32, PRKAR2B, NIT1, DSTN, CAP1, HSPA6, 1060P11.3, PLAAT3, CSRP1, VNN1, MTUS1, MGP,
SEPTIN6, MLF1, GLRX, PRSS3, TPD52L1, SLC1A1, GPX3, MT1X, UCP2, RGS2, TLE1, FOXO4, S100A11, RTN3, RABAC1, CYB5A, IMPA2, PIK3C2B, NME7, HEBP1, CYB5R1, HSPA1A, MMD, CX3CR1, TFPI,
ATF3, HPGD, PLCB3, PTN

Decreased expression (36):
TRIB3 GSAP OBSL1 JADE2 IVNS1ABP XIST EREG FXYD3 ATF1 RBM3 BHLHE41 SUV39H1 SPRY2 ATF5 RTP4 DKK1 RGCC MRPS2 MEIS2 KEAP1 MPO HMGA2 MAFF ALDH5A1 ZHX2
THBS1 CBR3 MICALL1 PTPN12 LOX AKAP8 CCND1 DCTD MOK MCM2 CTSG
